Gene set: phorbol ester 12-O-tetradecanoylphorbol-13-acetate (TPA) 27924 mouse GSE40849 sample 3257
Species: Mus musculus
Database: Enrichr library Drug Perturbations from GEO
Study: GSE40849
Set type: genes differentially expressed after treatment with a drug or compound
Resource: http://www.ncbi.nlm.nih.gov/geo/

Up-regulated or higher (255):
Saa3, Defb14, Lrat, Ttc39a, Tmprss11b, C6, Pak6, Sprr2b, Lce3c, Samd12, Ear10, Stfa2, Mmp8, Cnfn, Retnlg, Gsdmc3, Gch1, Fads2b, Lpo, Vnn3, Rab25, Aox4, Cd24a, Smpdl3b, Grhl3,
Vsig4, Sprr2a1, Maoa, Gm5424, Tmem40, Slc26a9, Tgm3, Ankrd22, Duox1, Bcl3, Tnfsf18, Phlda2, Chtf8, Aqp9, Slc37a2, Serpinb3d, Ano7, Nkpd1, Cd163, Tmem229b, Ctla2a, Dhrs9, Mstn, Bbln, Epgn,
Pi15, Pdzk1ip1, Cd209b, Dbp, S100a8, Klk6, Gjb6, Ckmt1, Tmprss11a, Bcl2l15, Stard4, Slc5a1, Gsdmc, Pla2g4f, Dsg1b, Aadacl2, Ammecr1, Lcn2, Cxcr6, Ldlr, Akr1d1, Il36rn, Blmh, Aox3, Gm2a,
Aqp3, Slco1a5, Ephx3, Aadacl2fm1, Trex2, Ehf, Polr3g, Gm5476, BC117090, Cemip, Mpzl2, Lgi2, Serpinb3b, Slc5a8, Crabp2, Galnt6, Il33, Il36b, Tmigd1, Myh4, Smox, Ear2, Fam3d, Ccl2, Vsnl1,
Pla2g4d, Akr1c18, Per2, Smpdl3a, Spink12, Mela, Gsta4, Casp14, Tgm5, Igfl3, Nat8f6, Il36a, Serpinb3a, Arhgap8, Dsg3, Serpinb11, Rbp2, Otub2, Cxcr2, Klk14, Pla2g2d, Zc3h12a, Spink7, Sprr2g, Cwh43,
Icos, Gdpd1, Slc2a1, C4a, Hbegf, Sprr1b, Gm11545, C3, Myo5b, Slc5a9, Alox8, Csf3r, Trim13, Sprr2d, Degs1, Wfdc5, Ptprz1, Mybpc2, Zdhhc13, Sdr9c7, Slc15a2, Pglyrp3, Lipn, Thrsp, Epn3,
Defb4, Glrx, BC018473, Sbk2, Rnase2b, BC100530, Akr1b8, Prrg4, Ear12, Ankk1, Stfa1, Cyp7b1, Lypd3, Klk9, Uox, Thbd, Stfa3, Cd209f, Sprr2e, Tmprss11g, S100a9, Rptn, Klk13, Slc35f2, Cotl1,
Endou, Gk, Pla2g4e, Ada, Degs2, Gpr160, Klk12, Per3, Gsto1, Cyp3a13, Ceacam19, Sprr2h, Avpi1, Cd209d, Mab21l3, Il1a, Plcd1, Acp7, Krt16, IL1F9, Coxfa4, Serpinb12, Ltb4r1, Agt, Sec14l2,
Sult2b1, Dnase1l2, Krt6b, Fcna, Gjb2, Sgpp2, Neu2, Defb3, Fabp5, Ttc22, Csta3, Chi3l1, Sprr2f, Retnla, Slc34a2, Slc7a11, Dlx5, Prss27, Sprr2j-ps, Csta1, Slc28a3, Serpina3n, Fblim1, Ces2g, Ca2,
Gm28042, Teddm3, Defb1, Gstm6, Ear1, Ptges, Fetub, Stom, Krt6a, Mal2, Slc6a20a, Mylk4, Serpinb6c, Cdhr1, Lce3a, Cers3, Apobec2, Sc5d, Lce3b, Gsdmc2, Cd209g, Urah, Lce3f, Ace2, Gpr15lg,
Klk8, Serpina9, Ptk6, Sprr2i, Duoxa1

Down-regulated or lower (345):
4930503L19Rik, AAdacl4fm3, Abhd3, Ackr4, Acsm3, Actc1, Actn3, Adam12, Adamts14, Adamts4, Adgrg6, Adora1, AF357355, Agpat4, Agpat5, AI607873, Aif1l, Angptl4, Angptl7, Ankrd1, Apobec1, Apobec3, Arhgap10, Arpp21, Asb5,
Atp1b2, Atp6v0d2, Bin1, Bmal1, Bnc2, Bst2, C3ar1, Ca6, Cacna2d1, Calhm4, Capn6, Carns1, Casq1, Casq2, Cavin4, Ccl27al, Ccl9, Ccnb1ip1, Cd300ld, Cd72, Cd82, Cdh11, Cdon, Cers5, Chrna1,
Chrnb1, Chrnd, Chrng, Ckb, Clec4d, Cnn3, Cobl, Col14a1, Col6a2, Col6a3, Col8a1, Cpa3, Cpxm2, Crabp1, Creb3l1, Crnn, Crym, Cthrc1, Ctss, Cxcl10, Cyb5r3, Cyp2b19, Cyp2b23, Cyp2g1, Cyp2j12,
Cyp3a57, D730001G18RIK, Dapk2, Dapl1, Defb8, Dhx58, Dmpk, Dsg4, Dtna, Dusp10, Dym, Edn1, Efhd1, Elovl5, Emp3, Fabp3, Fam177a2, Fbn2, Fbxo32, Fcgr1, Fcgr4, Fhod3, Fkbp5, Fkbp7, Flg2,
Flnc, Fmo2, Gabra3, Gabrp, Gamt, Gfpt2, Gk5, Gldn, Gm11149, Gm21953, Gm94, Gng4, Gpc3, Gpnmb, Gprc5d, Grb10, Gria3, H19, H2-Ea, H2-T27, Hacd1, Hmgcs2, Hsd3b6, Hspb8, Ifi209,
Ifi213, Ifi27l2a, Ifi44, Ifit1, Ifit2, Ifit3, Igf2, Igfbp5, Igfbp6, Igsf10, Iigp1c, Il12rb2, Il1rl1, Irf7, Irgm1, Irgm2, Itgb1bp2, Itm2a, Kcnn3, Krt15, Krt24, Krt25, Krt26, Krt27, Krt28,
Krt31, Krt33a, Krt35, Krt71, Krt72, Krt73, Krt75, Krt77, Krt85, Krt86, Krtap1-4, Krtap1-5, Krtap10-22, Krtap10-4, Krtap11-1, Krtap13-1, Krtap14, Krtap15-1, Krtap16-1, Krtap19-1, Krtap19-3, Krtap19-4, Krtap19-5, Krtap19-9a, Krtap2-20,
Krtap20-2, Krtap21-1, Krtap24-1, Krtap26-1, Krtap3-1, Krtap3-3, Krtap31-2, Krtap4-1, Krtap4-16, Krtap4-2, Krtap4-25, Krtap4-7, Krtap6-1, Krtap6-2, Krtap6-3, Krtap6-5, Krtap6-7, Krtap7-1, Krtap8-1, Krtap9-1, Krtap9-20, Krtap9-3, Lce1m, Ldaf1, Ldah,
Lgals3bp, Lhpp, Lmod3, Loxl4, Lrrc15, Lrrc17, Lrrn1, Lynx1, Mamstr, Map1b, Matn2, Mb, Medag, Mef2c, Megf10, Mfap5, Mir365-1, Mir410, Mir675, Mmp12, Mpeg1, Mrgprb1, Mrgprb2, Mrgprb3, Mrgprf,
Ms4a4c, Ms4a6c, Mt4, Musk, Mustn1, Mx2, Myf6, Myh2, Myh3, Myh8, Myl1, Myl4, Myl6b, Mylpf, Mymk, Myod1, Myom3, Ncam1, Neb, Nes, Nkg7, Npas2, Nuak1, Oas1a, Oasl2,
Olfml3, Or6c8, P4ha3, Padi3, Pak3, Pappa, Paqr3, Paqr5, Paqr7, Pdk3, Pdk4, Pdlim3, Peg3, Penk, Pik3r5, Pla2r1, Plod2, Ccn3, Popdc1, Postn, Prr9, Prrx2, Prss35, Prune2, Ptgis,
Pvalb, Pxmp4, Rarres1, Rbfox1, Rhoj, Rnase2a, Rtl3, Rtp4, S100a3, S100a4, Scd3, Sema3d, Serpina3b, Serpinb6e, Serpinb7, Serpinh1, Sfrp2, Sfrp4, Spp1, Skint10, Skint9, Slamf7, Slc26a7, Slc2a12, Slc6a19,
Slc7a8, Slfn1, Slfn4, Slit2, Slurp1, Snord116, Srl, Srpx2, Stra6, Sult5a1, Synpo2l, Sypl2, Sytl2, Tchh, Thbs2, Thbs4, Thy1, Tlr13, Tlr8, Tm4sf19, Tmem119, Tmem164, Tmem182, Tmem267, Tnfrsf1b,
Tnn, Tnnc1, Tnni1, Tnnt1, Tnnt2, Tpm1, Trim2, Trim30a, Trim30d, Tspan8, Ttc9, Txnip, Usp18, Vcan, Wfdc21, Wnt2, Zbp1, Zbtb16, Zdbf2, Zim1
